LJP007 A549 24H-PHA-767491-3.33
Homo sapiens, Enrichr library LINCS L1000 Chem Pert

Set type: genes differentially expressed after treatment with a drug or compound
Resource: https://clue.io/

Up-regulated or higher (6):
- EFNB2 (ephrin B2)
- GSN (gelsolin)
- LTF (lactotransferrin)
- PODXL (podocalyxin like)
- SPINT2 (serine peptidase inhibitor, Kunitz type 2)
- TACSTD2 (tumor associated calcium signal transducer 2)

Down-regulated or lower (10):
ADI1, CD55, CITED2, FABP4, GNG11, GPX3, HOXB2, ID1, MAGEA3, PRKCI
